Set: Transmembrane Receptors Encoding Genes Enriched In Neurons PMID25186741
Species: Mus musculus
Database: Enrichr library HDSigDB Mouse 2021
Study: PMID:25186741
Set type: gene signatures collected for Huntington's disease research
Resource: https://www.hdinhd.org/

Genes (19):
Caly, Celsr3, Cnr1, Cxadr, Gabra2, Gabrb3, Gabrg2, Gpc1, Gria1, Grin1, Grm2, Kit, Nptxr, Opcml, Ptprn, Ptprn2, Robo2, Sarm1, Stx1b
